# PAK2 knockdown 96h HT29

Organism: Homo sapiens
Source: Enrichr library L1000 Kinase and GPCR Perturbations
Set type: genes differentially expressed after knockdown, knockout, mutation or overexpression of the named gene
Resource: https://clue.io/

Up-regulated or higher (300):
SNRPA1, MED27, HSD11B1, LETM1, DHX38, DMAC2, CPSF4, CEMP1, NYNRIN, ZZZ3, NR1I3, CDC40, BCL2, S1PR2, MXD1, MATN1, SMIM7, SIRPB1, ELL2, GATAD1, KCNJ14, FETUB, RYK, DYRK1B, BIN3-IT1,
TP53BP1, PEX16, CA5A, SSX1, LIMK1, SSTR1, PKDREJ, P2RX3, SACK1E, CFAP70, SMA4, SMAD3, TRAPPC9, TSPO, SMIM8, TBX19, ZNF710, LOC100131510, NBN, PLCD1, HNF1A, TNS1, CEBPG, PRKY, GPATCH8,
GOLGA8A, CIRBP, PLA2G2D, APBA3, ZIC4, SNED1, RNF39, RTF1, OR7E36P, PDCD5, MRPL19, ZNHIT1, GEMIN7, SCYL2, PRRG4, BRF1, CD69, PHAF1, ZNF280B, DHODH, TSPAN5, CD5L, ZNF510, FCGR2A, GFER,
ADAP2, MYOC, CHRD, LOC100507619, MTERF1, SYNJ2, CLCN1, BHMT2, CPA2, KCNA4, AHI1, MED6, CSTB, RGS12, SIGMAR1, FERRY3, FHL5, ABCD4, TRIM22, GPER1, SGPL1, ACAD10, WNT16, PPP1R12B, KLHL27,
CCR8, CCDC9, AHCYL1, FAN1, AP5S1, SCAND2P, ZNF286A, SIRAL2, ZKSCAN1, THAP11, WDR77, TRAF3IP3, WFDC2, PSMB10, MTF1, SUZ12P1, OR10H1, TBC1D19, CROT, NDRG2, BRAF, CCNT1, TAP2, ZNF329, RAP1GAP,
FJX1, FAM234B, DPF3, NFATC3, TJP1, SETD3, PRKN, GPT, GLI1, NUDC, VRK3, DEF8, SLC9A7, EPHA1, CXCL9, TAS2R14, IGLV4-60, HIF3A, EXTL2, MYNN, VAPA, TNFRSF10C, TARS1, HTR7, LRRC31,
SPAG8, CST8, AGFG2, ODAD2, TRIM15, ATP5F1B, FUT2, TNFRSF8, SUPT5H, C1orf116, SARS2, TCF7, CTRB2, ANGPT1, APOL2, UBR2, TOMM34, KATNIP, TNFRSF9, TBX6, UPK1A, PNPLA3, PXN, LOC100130741, HOOK1,
GRM6, C9, TESMIN, RAD50, COL6A3, CCR6, NFIX, FKBP8, PLEKHS1, SLC26A1, TNFAIP3, PDCD6, ZNF750, PRR16, TUBA8, GIMAP4, STAM2, ZBTB43, MFSD11, UBE3A, USO1, NUDT9, SIM2, ARFGEF2, GIN1,
CARMIL1, TIMM44, GJB3, PCCB, GABRA2, MVP, PUS7, PIAS1, MLLT10, SIDT1, TAAR5, FLNB, FDXR, MIA2, KLHL28, ZFR2, CRY2, VPS53, NTS, LY9, DKFZP586I1420, TRAPPC6A, SLC22A7, PTPRG, IFIT1,
REPS1, MPP1, ZNF668, HSPA4L, INPP4A, SCFD1, MIP, DRICH1, NOCT, IL3RA, LILRA1, ARNT, NFX1, MARCHF5, RIOK3, HNRNPA0, KRT75, FEM1B, GNL2, BRCA1, VEZT, SUGP2, SMOX, DDX49, SERPINB8,
TNFAIP2, AKAP3, KRT85, SLC25A5, RIOK2, TMEM40, LRCH1, IVL, KLHL1, SELENOT, TUBGCP2, RNPS1, KANSL2, GFOD1, SLC43A1, DNAH7, TTC17, TLX1, HMGCS1, POLL, RNASEH1, ABCC2, ABHD18, PRSS22, RPL35A,
ANP32A-IT1, ZNF277, KCND3, UTRN, GPR6, ZSWIM8, NDUFS6, HRH2, RAB2A, HLA-DOB, OCLM, LIPE, CBL, CLEC4E, MAP3K14, PDCD11, TSEN2, RPL13, REPS2, RGSL1, EFNA5, RREB1, FCN2, SNRPC, PARP3

Down-regulated or lower (300):
OGT CYTH3 MSX2 BUB1 BCKDK TFDP2 UTF1 PDCD1 CUL4B FSCN2 PEX14 ACIN1 ADRA1A DGKB SLIT3 SMG7-AS1 ECH1 JAK1 TAS2R9 WAC ADAMTS7 ABCB11 NPVF LOC57399 AIP
DGKI GARNL3 SPATA6L BCS1L ADGB ZNF442 PIH1D1 CASS4 RPS4X RAVER2 VCX2 IFNA1 ADRA1B PIN4 JMJD6 ARHGDIA GAD2 MYO7B FOXB1 FOXD3 PCDHB12 DELEC1 SMPDL3B ACTB RAD51
ADGRG6 ZNF606 FAM168A RPS10 GPR135 DRG2 GABRA3 GRN SNHG20 THAP3 FKRP PIN1P1 FAM124B VPS13C THEM6 GBX2 SLFN12 DLX6 PNLIPRP2 MAPK1IP1L KIR3DX1 OPCML KSR1 ADAMTS20 P2RY6
RCHY1 SIGLEC9 RPS24 MYO1F SPINT3 CTAGE11P LFNG PODXL2 CALM2 CFL1 NRBP1 DMD GABRG3 RPL32 PTPN1 CDH9 SPO11 UGT2B17 PLPP3 RAB7A H4C7 KRT36 H2BC15 WASHC5 GSC2
ANKS1B HMGN2 LTK IGHG1 C6orf62 DGKQ MMP16 E2F8 NRXN1 NUP50 PRDM9 RPL7A PGLYRP1 CLEC1B S1PR5 HES2 PNO1 ZNF771 CCAR2 ITPKA HTT WNT1 KLRK1 PCYT1B WSCD2
JPH2 NAG18 HIC1 PLPPR4 DRD3 IFT74 BTF3P11 SLC19A4P KCNJ13 NTN3 BTD POU3F3 ALKBH1 JAK3 BORCS8 PSMB6 TOP3A PPP3CA PAPSS1 PJA1 ACYP1 WDR62 PLCB1 RAX ERLIN2
ADCY10 NEUROG2 HSD11B2 NUP88 KIAA1661 ZPR1P1 ATXN7L3B BRDT TRIM48 MYO16 FLJ20712 FGF12 ACSL6 DCUN1D4 AMELY CBLN1 XCR1 HTR2C ARHGEF28 TMPO ADAM7 MDFI PRDM5 PYGO1 GEM
MYLK3 EIF5 NPHP1 CHMP4A SSTR5 PCDHB17P SCN1A SLC25A30 GRIN2D SUPT3H ANKRD1 DLGAP1 WASHC3 ATP2B3 CCNB1 H4C6 RAP2C SOX1 LLPH RPS20 TRMT44 STIP1 SLC2A4 TBX3 SLC18A1
PPY2P PGAP3 ABI2 CNOT3 VPS28 IL12B DEFA5 SCN9A CENPQ H2BC13 ZNF749 MYL12B MSH4 OR12D2 PTGDR LINC00588 CDK10 PAEP RNF113A NPAS1 EIF2B5 DCTN4 HOXD12 SEMG2 HIVEP1
CENPO PPP1R3A ZMYM4 ELOA2 TUT1 GUCY2F BTBD18 FTSJ1 PRDM16 LBX1 ARHGAP1 OR3A2 GPR68 NECTIN3 TRA2B TIMM9 MORF4L2 KRT33B CDKN2C ZNHIT3 MRPL33 LRIF1 JUN STAT1 GRM1
GLP2R NAB2 CABP5 RSU1 TNP2 SKA1 HSPA8 GLO1 ZBTB7B TRPC5 FLJ11710 NDST4 CSTF2 GRM7 RAB9BP1 SUMO1 MED17 NSL1 FAM13C MTRF1L ACTR1B COL19A1 RBMXL2 KCNH1 ST8SIA3
CDY1 TEF DYNC1LI2 ZNF41 TPSG1 VPS16 NDUFB7 JADE3 PCCA N4BP2L2-IT2 RGS11 PTTG2 ABCB4 PSMA2 GCM2 IARS2 MTMR7 GNAS SNTB2 CTSK CSTF2T ACTR10 H2BC14 ASB4 GIPR
